Silenced gene: MT2A
Species: Homo sapiens
Database: CM4AI KOLF21J CRISPRi Gene Perturbation Atlas, Harmonizome

Up-regulated genes (245):
ABCC2, ABCC9, ABHD1, ACTN3, ADAMTSL5, ADAT3, ADH7, ADTRP, AGXT, AKNAD1, ALDOB, ANKDD1B, ANXA1, AQP4, AQP7, ARL15, ASGR2, ASPA, ATOH7, B4GALT4, BFAR, BHLHA9, BIN2, C15orf62, C2CD4D,
C2orf72, CAPN9, CCDC166, CCER2, CD164L2, CD300LG, CD38, CDC14A, CDH15, CDH17, CELA1, CES4A, CFTR, CH25H, CLCF1, CLDN16, CLEC2D, CLEC4G, CNTRL, COX8C, CPLX3, CXorf65, CYP2A6, CYP4A22, CYSRT1,
DGCR6, DHRS9, DLL4, DNAH8, DRD2, EDAR, EDN2, EGR2, ELFN2, ERAS, FAM3D, FAM90A26, FCER1G, FCGR2B, FIGLA, FIMP1, FNDC7, FOXN4, FOXR1, FXYD3, G6PC1, GADD45B, GAGE10, GARIN1A, GATA3,
GBA1, GCSAM, GFAP, GFRAL, GLT6D1, GNAT3, GPR150, GPR20, GPRC5D, GSTT4, GTF2A1, H2AZ1, H2BC3, HLA-DPA1, HLA-G, HPS4, HS3ST6, HSFX4, HTR6, ICAM2, ID2, IL11, IL1R1, INPP5D, IRF8,
ITGB3, ITK, KASH5, KCNA2, KIF2C, KLHDC7A, KLHL41, KRT3, LCT, LGALS12, LHX8, LIG4, LMAN2L, LPAR5, LRRC38, LRRC56, LRRK2, LRRTM3, LST1, LTB, MAGEA4, MAP2K6, MAP6D1, MAPK1, MAPK11,
MBD6, MCCD1, MED15, MEOX1, MEPE, MMRN1, MPO, MRPL18, MRPL3, MRPL37, MS4A4A, MUC20, MUC5B, MYO7B, MYOCOS, MYOM3, NANOS3, NGB, NIPSNAP3B, NLRP3, NOBOX, NPIPA8, NPIPB9, NR4A3, NR5A1,
NSMCE4A, NUAK1, NUGGC, NXPE1, NXPE4, NXPH3, OOSP1, OPRM1, OR10A4, OR2A5, OR5V1, OR9H1, OVCH2, OXSM, PARK7, PDF, PGPEP1, PHYHIPL, PKD1L1, PLA2G12B, PLA2G4B, PLA2G4D, PLCD4, PLEKHG7, PTGS1,
PTPRQ, PVRIG, RASD1, RFPL1, RGPD4, RNASE4, S100G, SCN10A, SCRG1, SDR9C7, SERPINI1, SERTM2, SFTA2, SH2B1, SIDT1, SLC15A4, SLC16A1, SLC22A1, SLC22A13, SLC24A4, SLC26A1, SLC34A2, SLC35D3, SLC46A2, SMCO1,
SOWAHD, SPAG1, SPDEF, SPDYE4, SPNS3, SPOCK2, SRD5A3, SRGN, SRMS, ST6GALNAC2, STK32B, SULT1A2, SYT15, TAF7L, TAS2R39, TBC1D3I, TCN1, TEX19, THAP2, THEM5, TKTL1, TM4SF1, TM4SF20, TMCO2, TNFRSF9,
TPPP3, TREML1, TTC22, TUBA1B, TUBA4B, TULP4, TYR, UCP3, ULBP1, UPK3B, UQCR10, WFDC12, XCL1, ZBP1, ZCCHC18, ZFP57, ZMYND15, ZNF497, ZNF747, ZNF837
